Organism: Rattus norvegicus
Source: Enrichr library TG GATES 2020
Set type: genes differentially expressed in rat or human cells and tissues after a compound
Resource: https://toxico.nibiohn.go.jp/english/

Genes (354):
Tstd3, Cimap1b, Mab21l2, Mterf4, Flvcr2, Ctf1, Abhd1, Socs2, Aldh1a1, Nap1l1, Atxn1l, Slc17a2, Asb5, Pik3c3, Slc10a2, Reep6, Me3, LOC102549203, Tk1, Ddc, Grin2c, Il1a, Fubp1, Klf10, Spin2b,
Pdgfrb, Rnase4, Fabp2, Cab39l, Aspg, Nup210, Tspyl4, Agpat3, Mt2, Gstt3, H2al2l, Nat8, Vnn1, Ltbp4, Tmem97, Eepd1, Ephx1, Lbp, Pafah1b3, Cyp1a1, Calr3, St6galnac4, Kif26b, Opn3, Sfxn1,
Gsta3, Rt1-ec2, Raph1, C2h4orf33, Acsl3, Trip10, Cystm1, Stard3nl, Mrps33, Mgst2, Tob2, RT1-CE5, Sbspon, LOC684841, Zwint, Dab1, Pak1, Cldn10, Omd, Phlda3, Cyp3a9, Mbp, Slco2b1, Mlxipl, Kmo,
Cemip2, LOC100909739, Ca2, Sync, Ephb6, Id3, Inava, Dap, Pcp4l1, Plcxd2, Micu2, Rnaseh2b, Slco1a6, Atoh8, Manba, Gpx2, Gstp3, Ugt2b34, Scd, Nt5dc1, Shb, Rgs5, Pla2g12a, Sult2a6, Stac3,
Cyp8b1, Gpr146, App, Slc13a4, Apoa4, Tgfbi, Hamp, Sds, Lin7a, GM14744, Ugt2b7, Slc29a1, Adipor2, Sppl2a, Crybg2, Ermp1, C11h21orf91, Cav2, Ghitm, Abcc8, Paqr9, Cyp1a2, Tmem184c, Rb1, Nnmt,
R3hdm2, Cib2, Neu2, Gstm4, Csrp1, Psmd14, Abhd4, Ptprs, Reln, Rbp1, Gnat3, Gsr, Slc25a25, Inhba, Rexo2, Tet2, Cxcl12, Snx10, Sephs2, Slc6a6, Oaf, Gstm3, Gls2, Gucy1b2, Id4,
Pklr, Dtd1, Ces1d, Bkgd, Atp5if1, Nqo1, Asl, LOC134484068, Krt87, Atp2b2, Mcm10, Glyctk, Nat8f5, Clic2, Lilra5, Nutf2, LOC100912167, Slc11a2, Spmip11, LOC100912602, Egr1, Ggt1, Irak1, Ugt2b1, Akr7a3,
RT1-S3, Wipf1, Cldn25, Med12, Prnp, Plekhb1, Il4r, Ptgr1, Onecut1, Hyal3, Tmem50b, Fcgr3a, Itga6, Smpdl3a, H6pd, Sema3c, Slc25a13, Ms4a6a, Tkfc, Nox4, Lysmd4, Ier2, Cidea, Mmgt1, Dnase2b,
Slc66a3, Poteml2, Slfn3, Cd14, Styxl1, Nol3, Zeb2, Cacna1i, Ssx2ip, Cryl1, Tpd52, Mtmr7, Polr3g, Il13ra2, Agxt, Extl1, Acox2, Klc1, Acsl5, ALDR5, Wfdc21, Acad9, Ccnb1, Slc17a3, Gprasp3,
Slc22a7, Dnajb1, Pyroxd2, H1f0, Elovl5, Chchd6, Stard10, Cyp4a8, Glrx, Nectin3, Wnk1, Nhlrc2, Por, Ola1, Egln3, S100a13, Akr1d1, Bmp5, Apoa5, Dhrs1, Slc22a8, Lrat, Cmya5, Casp4, Nrep,
Cltb, Duoxa1, Abcb6, Acp3, Mgat4b, Il7, Cryab, Hes6, Cpe, Ctsd, Myh7b, Gne, Aldh3a1, Plin2, Anxa7, Skil, Sh3yl1, Ang, Lrtm2, Bcl6b, Fgf1, Eeig1, Ugt2b34l1, Cxcl9, Sri,
Thrsp, Msi2, Pdcl3, Bace2, Nipbl, Rab1b, Neurl3, Gsdmd, Slc35d2, Crem, Prkce, Rnls, Elapor1, Apol9a, Got1, Spon2, Creg1, Hprt1, Veph1, Dapk1, Bhlhe40, Tmed3, Pcp4, TMEM167, Ppp2r2a,
Ly75, Entpd5, Vamp7, Ppp1r14a, Lox, Mmp2, Rdh5, Fgfr3, Cyfip2, Adgrv1, Gaa, Sat2, Ifit3, Rgs16, Cd63, Fcna, Igfbp3, Otub2, Gcnt2, Sec14l2, Mlec, Usf2, Ano7, Wsb1, Cyp4a1,
Lrp3, Ccnb2, Angptl4, Cyp2u1, Ahctf1, Dhdds, Prkab1, Gsta4, Inhbe, Gldc, Smoc1, Slc38a4, Mmp14, Olr59, Birc2, St8sia1, Cyp2j4, Nipal2, Hibch, Selenbp1, Gnmt, Ccnd1, Abcc3, Prodh1, Tfrc,
Pdk4, Il33, Apoa1, Trim47

Gene set: 28d OPZ
